Organism: Homo sapiens
Source: ChEA3 benchmark signatures
Content: genes that go down after a single transcription factor is knocked out, knocked down or overexpressed (GEO study)

Genes (317):
AARS1, AASS, ACO1, ACP1, ADM, AHCY, AIF1L, AKR1A1, ALDH7A1, ANXA1, ANXA5, APEX1, APOE, ARGLU1, ARL2, ASNS, ATF4, ATP5F1A, ATP5F1B, ATP5F1EP2, ATP5PO, AURKA, AUTS2, BOP1, BZW2,
C1QBP, CALM2, CAMKV, CAMLG, CARHSP1, CARM1, CBS, CCN1, CCND1, CCNI, CCT2, CCT7, CCT8, CD24, CDC20, CDC37, CDC42EP4, CDH1, CDK2AP1, CEBPZ, CENPV, CGNL1, CIRBP, CKS1B, CKS2,
CLEC2D, CLNS1A, CNDP2, CNN3, COL1A1, COXFA4, CRABP2, CSE1L, CSNK1G2, CTSV, CTXN1, CXADR, DDIT4, DDX1, DDX21, DHX15, DLGAP5, DNMT1, DPYSL3, ECHS1, EEF1B2, EEF1G, EEF2, EIF2S3, EIF3D,
EIF3E, EIF3I, EIF3L, EIF4A1, EIF4B, EMC4, EMD, EMP3, EPB41L4A-AS1, EPRS1, ERH, FASN, FBL, FERMT2, FTL, GARS1, GJA1, GLO1, GMPS, GNL3, GPX4, GSPT1, H2AZ1, H4C3, HADH,
HDDC2, HEATR1, HMGCS1, HNRNPA1P33, HNRNPD, HSP90AB1, HSPA9, HSPD1, ID3, IGF2BP3, ILF2, IMP3, IMPDH2, JUND, KHDRBS1, KIF20A, KPNB1, KRT8, LAMA5, LDB2, LDHB, LIN28A, LRRC42, LSM2, LSM4,
LTA4H, MATR3, MCM3, MCM6, MDH1, METAP2, MFGE8, MORF4L2, MRPL32, MRPL37, MRPS21, MRPS6, MTA3, MYH10, NDUFAB1, NDUFS5, NECTIN3, NME1-NME2, NMRK2, NOL11, NOP56, NOP58, NPM3, NUCKS1, NUCLEOLIN,
NUDC, NUP107, NUP62, P3H2, PABPC1, PAFAH1B3, PAICS, PARP1, PCCB, PCNP, PGRMC1, PHB1, PHGDH, PLAU, PLS3, PODXL, POLE3, POLR1D, PPA1, PPAT, PPP1CC, PPT1, PRDX1, PRDX3, PRDX6,
PRMT1, PSAT1, PSMB10, PTBP1, PUS7, QARS, RAN, RANBP1, RARS1, RBMX, RBPMS2, RNA18S5, RNA28S5, RPA3, RPF2, RPL10A, RPL12, RPL13A, RPL13AP20, RPL13AP5, RPL13AP6, RPL15, RPL17, RPL18, RPL18A,
RPL19, RPL19P12, RPL21, RPL23, RPL24, RPL27A, RPL3, RPL31, RPL34, RPL35A, RPL37A, RPL38, RPL4, RPL41, RPL6, RPL7A, RPLP0, RPLP1, RPS10, RPS11, RPS12, RPS13, RPS15, RPS16, RPS18,
RPS2, RPS20, RPS25, RPS27, RPS3A, RPS4Y1, RPS5, RPS6, RPS7, RPS9, RPSAP9, RPUSD4, RRP7BP, RSL1D1, RSL24D1, S100A4, SAE1, SALL2, SARNP, SCD, SEC11A, SEPTIN9, SET, SF3A3, SFRP1,
SLC25A3, SLC25A39, SLC25A5, SLC2A1, SLC2A3, SLC33A2, SLC7A3, SLC7A5, SMS, SNHG1, SNHG5, SNRPG, SNRPN, SNURF, SOX2, SOX21, SPHK2, SQSTM1, SRSF1, SRSF6, SSU72, STMN3, SUMO2, SUPT16H, TAF15,
TAGLN, TEAD2, TENT5B, TFRC, TMEM147, TMSB15A, TMX1, TOMM20, TOMM40, TOP2A, TPM1, TPT1, TRIB1, TRIP6, TUBB, TXNDC12, TXNDC17, UBC, UBE2C, UQCRFS1, UQCRH, UQCRHL, USO1, USP9X, VCL,
VGF, VHRT, VMA21, WDR12, WDR18, WDR6, XPO1, XRCC6, YARS1, YBX1, YBX3, YWHAH, ZFAND5, ZFAS1, ZIC2, ZIC3, ZSCAN10

Experiment: NANOG OE HUMAN GSE34920 CREEDSID GENE 1421 DOWN
